# Cardiac Hypertrophy C1383860 mouse GSE5500 sample 5

Organism: Mus musculus
Source: Enrichr library Disease Perturbations from GEO
Set type: genes differentially expressed in disease samples or models against controls
Resource: http://www.ncbi.nlm.nih.gov/geo/

Up-regulated or higher (365):
Itgbl1, Ifit2, Lig1, Egr2, Shcbp1, Gzmd, Col3a1, Bcl2a1a, Cdk1, Dok5, Cldn34d, Kbtbd6, Ifi27l2a, Bub3, 3110053B16Rik, Synpo2l, 4930519A11Rik, Il21, Fstl3, 5330434G04Rik, Bgn, Tmem202, S100a11, 4933408N05Rik, Aspn,
Aldh1a2, Tfpi2, 6330563C09Rik, Robo1, Dlgap5, Hhipl2, Csl, 4930447N08Rik, Fam167a, Ms4a7, Ccna2, Mpp4, LOC100504949, Cfap47, Fshb, Birc5, Adam3, Ttll7, Gas2l3, Spesp1, Phox2b, Cfap65, Mrgbp, Pbk, Spint4,
Slfn3, D1Ertd83e, Ttyh2, 4933417O13Rik, Ncapg, Ddx4, Ccn2, Ube2c, Espl1, C1qtnf3, Smc2os, Slc36a3, Pcdhb18, Defb8, Vim, Gpr65, Mybpc2, Cxcr2, Cks1b, A930008B05Rik, Oog1, Tacc3, Cd68, Mfap4, 3110040M04Rik,
Thsd7b, Cts6, Txndc2, Spag5, Kcnf1, 3010003L21Rik, Grik3, Rad9b, Lxn, Tfap2e, Fam221a, Gdnf, AU018877, Ccnb2, Vmn1r48, D5Ertd525e, Ankrd1, Esco2, 4930532J02Rik, Col1a2, Chodl, Mroh4, Cilp, Srpx2, D8Ertd51e,
3200001G23Rik, Cacna1b, Xrcc3, Ckap2, Ltbp2, Fbxo5, Sdr16c6, Nmrk2, Hhipl1, 2700089I24Rik, Kif22, Supt6, Pramel6, Bub1, Col1a1, Adgrg2, Cpz, Spmip9, Aqp8, 1700011L22Rik, BC051019, Tdpoz1, Ecrg4, Mki67, Scg2,
Gja5, Zfp879, Krtdap, Nid2, F11, Tnfrsf12a, LOC102633824, Racgap1, 4930521G14Rik, BC040756, Ccdc172, Cldn1, 1700018A04Rik, Rasgef1c, Grm3, Tat, Plac8l1, Emp1, Ankrd31, Rfx4, Gdf15, AU022537, Cdc20, Kera, 1700110I01Rik,
Mesp2, Gm13238, Zfp61, 2700012I20Rik, Omt2b, Trim59, Rnf112, C230037E05RIK, AW046457, Sva, Spc25, Frmd3, Mest, Fcrl2, F630007L15Rik, Papln, D3Ertd797e, Bmal2, 5430400D12Rik, C76434, Acta1, AI606473, Hsh2d, Fgl2, GM10047,
AA763515, Fscn1, C1qtnf6, Meox1, Col8a1, Tubb2b, Prom2, Brinp3, Atf7ip2, C030007D22Rik, Ctss, Exosc6, Fam131b, 2410024N13Rik, Redrum, Apobec4, Arhgef39, Obp1a, Kif20b, Col5a1, A1cf, Postn, Psat1, Ajap1, Fstl1,
4933417D19Rik, Klhl14, Nxph1, Dnaaf8, Cd109, 4930448E06Rik, 2200002D01Rik, Casq1, Rhag, Mela, Frzb, Mlkl, Myh7, 4833428M15Rik, Pamr1, A730052K04Rik, Izumo3, Dkk3, 9330121J05Rik, Arhgap11a, Vmn1r14, Sox5os1, Lrfn2, Speer1h, Vit,
Thbs1, Cks2, Gc, 9130024F11Rik, Guca2a, Six6, Serpina3n, Tnfrsf11b, Dck, Ect2, Sh2d1a, Cyp1a2, Thbs4, Top2a, Zfp64, Rad51, Ptprc, Mymx, Lrrc31, Gm15247x, H2ac23, 4930592I03Rik, Tm4sf20, Slc25a41, C80278,
Traf1, B020011L13Rik, Slc66a2, Vmn2r29, Aurkb, Fbxo43, Iqcg, 1700016P04Rik, Gata3, Stx1b, Mcm5, D17H6S56E-5, Depdc1a, Prodh2, Kcnab2, Tmco2, BC028528, Scel, Cabp7, Mt2, Fabp1, Spaca7b, A530053G22Rik, Glrb, Serpinb9d,
C030010L15Rik, Celf6, Rrm2, Ift122, Fn1, Col6a2, Nppa, Mcm6, Uhrf1, Igsf6, Acot5, AA517631, Klk1b3, Ccnb1, Adam18, 2310067P03Rik, Ccdc192, 1110046J04Rik, Crlf1, Kif20a, Cyp2w1, 6430553K19Rik, Nxf7, AU020094, Mfap5,
Tshz2, Oas1e, Pdgfrl, Calcoco2, Gm19723, Zwilch, Med9os, Tnc, Capg, Tfec, Timp1, Nppb, Hspa1l, Bok, Sult2a8, Mcm2, Serpinb1a, 1700057D03Rik, Loxl2, Cenpe, 4930551I15Rik, Diaph3, 5930430L01Rik, 9330179C17Rik, Gm9706,
Eldr, Msantd1, Prnd, Cdk5r2, Bola1, H2-Q2, Cyth4, Cdca8, Dnai4, Amy2a4, Cnksr1, Spmap1, Col5a2, Brme1, Vip, Myh10, Nog, BC030343, Tctn2, 1700003D09Rik, Cthrc1, Lox, Prc1, Hrnr, Nuf2,
Sfrp2, BC080696, Tk1, Prim1, Krtap4-1, Stmn1, Cldn16, 4930594M17Rik, Zfp957, C1qb, Gbf1, Spp1, Tmem72, Rhov, Or4e5

Down-regulated or lower (235):
1700006F04Rik, 1700007E05Rik, 1700018F24Rik, 1700056E22Rik, 1700109K24Rik, 1810010H24Rik, 2310039F13Rik, 2810047J09Rik, 2810428J06Rik, 2900072G11Rik, 3110067C02Rik, 4833421K07Rik, 4930429L21Rik, 4930447F04Rik, 4930474H20Rik, 4930511A02Rik, 4930533B18Rik, 4930569F06Rik, 4932434E15Rik, 4933429O19Rik, 4933431M02Rik, 4933437I04Rik, 5730409L17Rik, 5730419F03Rik, 5730510P18Rik,
5730526G10Rik, 5830432E09Rik, 6330415B21Rik, 6330415G19Rik, 9130004C02Rik, 9130230N09Rik, 9330184L24Rik, 9430021M05Rik, 9430082L08Rik, 9630013A20Rik, 9630021D06RIK, A530016L24Rik, A530021J07Rik, A830091E24, A930010G16Rik, AA517545, AA517858, AA763521, Actn3, Adam26a, Adam6b, Adgb, AI194348, Alox12b, Ammecr1,
Amph, Angptl3, Ano10, Apela, Aplf, Apoc1, Apol11b, Areg, Armh2, Asb17, Astl, Atp2c2, Atp6v1c2, AU015858, AU022166, AU022240, AU023386, AU045094, B230204H03Rik, BB163080, BC034902, BC048671, C130090I23Rik, C78344, C85403,
C86753, C87033, Capn6, Capsl, Cby2, Ccdc158, Ccdc54, Ccdc7a, Cckbr, Ccl22, Cct6b, Cdh18, Cdh7, Ces2e, Cfap90, Chrna2, Chrne, Cldn23, Cmtm2a, Crabp1, Crisp4, Crygd, Cts3, Cybrd1, D030007L05Rik,
D11Ertd729e, D130052B06Rik, D13Ertd297e, D13Ertd37e, D15Ertd529e, D1Ertd218e, D1Ertd705e, D6Mit97, D9Ertd241e, Dkk1, Dnaaf11, DXErtd242e, E130002L11Rik, Ear12, Eif1ad8, Elf5, Epha4, Fabp9, Fam47c, Fcer2a, Foxl2os, Gata5os, Gfi1, Ghsr, Glod5,
GM19310, Gm19500, Gm19600, Gm2136, Gm4787, Gm9754, Gml2, Gpr15, Gpr6, Gucy2e, Gzmg, H1f4, H2-Q5, H2al3, Hbb-bh1, Hmgb4, Hoxc10, Hyal6, Igkv6-14, Il1bos, Il9r, Inhba, Insrr, Iqcf3, Islr2,
Itpk1, Kcnv2, Kctd16, Kif14, Kirrel1, Klhl33, Klra15, Krtap3-3, Krtap4-2, Lce1c, Lect2, Lgals4, Lmod1, LOC100048884, LOC100503301, LOC100503456, LOC102636257, Lrit1, Map7d2, Mcpt1, Mep1b, Metap1d, Mir9-2hg, Ms4a20, Msantd5f6,
Muc1, Mup3, Nefm, Nek8, Nell1, Nkx6-2, Oas1h, Ocstamp, Pcdh11x, Pcdh20, Pfkfb1, Pglyrp2, Phkg1, Plcxd1, Prl5a1, Prss29, Pth, Qrfpr, Qtgal, Rag2, Rasef, Rdh7, Reg3g, Retnla, Ryr3,
S100a14, S100a7l2, Samd7, Saxo1, Serpina3m, SIGLEC5, Sin3a, Slc10a2, Slc12a6, Slfn10, Smc1b, Snorc, Sprr2j-ps, Mucl2, Sstr1, St18, Sucnr1, Sult1c1, Sun3, Svopl, Tagln3, Tcp10b, Timm8a2, Tktl1, Tlcd4,
Tmem17, Trav12d-3, Ube2d2b, Ube3d, Veph1, Vgf, Zfp1, Zfp184, Zfy1, Zswim2

Study: GSE5500
